Gene list: RSAD2
Species: Homo sapiens
Database: Harmonizome dataset LINCS L1000 CMAP CRISPR Knockout Consensus Signatures
Description: radical S-adenosyl methionine domain containing 2 (NCBI Entrez Gene Database, 91543)
Link: https://ncbi.nlm.nih.gov/gene/91543
Set type: gene perturbation
Association: gene-gene associations by differential expression of gene A following perturbation of gene B
Measurement: gene expression by L1000 assay

Increased expression (250):
ZDHHC6 PTK2 CHEK2 NPY ARHGEF12 CHI3L1 LTF DCXR SRGN ARPP19 TIMM22 H1-0 SLC1A1 TMSB15A CXCL14 CIAO3 CXCL12 DNMT3A PSIP1 NRGN RGS4 LPAR1 NUSAP1 ANPEP ABCA8
IDH2 DHCR24 CDC20 SLC4A4 ARID4A EIF1AY PUF60 PRUNE2 VCAM1 ABHD10 SMCO4 BIRC5 LOX NNMT BBOX1 FTO CRIP2 ECI2 TBC1D31 ENPP4 TMT1A PSD3 GOLM1 CD52 POLE2
HMGB1 STEAP1 NEBL HADHA GATM SORL1 DEPTOR HBB GSTT2 CDCA4 CCNF ACAT2 TNC RNASEH2A MGMT SLC25A15 FOXM1 FASN IFT46 PDE4B IL17RB NHS DOCK4 HMGB2 BANK1
PRIM1 AGTR1 GSTO1 TMEM38B GAS1 ABCC4 DIRAS3 HSDL2 INSIG1 MYBPC1 LACTB2 MAT2B ALOX5 TK1 BIN1 ELOVL6 DOK5 MSMO1 ASF1B TEAD4 CD69 EFEMP1 NEK2 AQP4 THYN1
NTRK2 CPA3 CFI THY1 AK4 FADS1 GPX1 SLC17A3 RPA2 GINS1 RPA3 SETMAR PLGRKT XBP1 SLC47A1 LST1 MIA3 PXDN NDUFA9 SUV39H1 UGT2B28 SDC1 EPAS1 SLC37A4 RAPGEF5
LUM GLO1 LTA4H KDM5D BGN FXYD6 LRIG1 PLN SIRT3 PCK1 SLC35A5 ENG TRMT5 ATP1A2 RPS6KA2 OLFM1 MAOB SAP30 EAPP BTF3P11 DEPP1 ARMCX1 PEX11A KIF15 IFITM3
GARS1 ALPL PRKD3 PDZK1 PCLO OIP5 LDB2 MCM6 MDK P2RY14 ADIRF PDLIM5 NSL1 NCAPD3 TCEA1 ARHGAP32 PLK1 ERG PLP1 SRPRA STT3A GMPR SYBU IMPDH2 HPF1
GCA UGT2A3 GUCY1A1 MED7 IL1R1 PRKACB EVI2A ALDH6A1 NES GPC4 EXOSC9 EIF4EBP1 CBR3 CETN2 ITGB3BP PIMREG PHYH ANG XRCC6 KCTD3 PITX3 ELOVL5 C7 NUP85 CYBRD1
NAT1 RCAN1 EMX2 ANOS1 PDLIM4 CDKN2C LRP2 FBXO3 CCNA2 SMARCA1 P3H2 RPL39L CRYL1 TBC1D16 CPVL RPS14P3 GYG1 CRIP1 ADRA2A AKAP7 TRIM68 MCM5 DPAGT1 IFT52 GOT2
SIRT5 H2AX SMAGP PLAT CNN3 SC5D MTHFD1 MICU2 IDI1 SRR GAP43 RFC3 SCD SLC1A4 PRDX3 QKI IGFBP2 TAL1 IFITM2 PSAT1 ZNF226 ADD3 ARNT2 PTGES3 DCP2

Decreased expression (248):
POLG2, IFI27, AKR1C2, SERPINB2, XIC, S100P, AKR1C1, MGLL, KYNU, SYNGR3, ITGA6, GLOD4, GADD45A, IER5, PEG10, TGFA, AKR1B10, TENT5A, INAVA, ISG15, TM9SF3, PERP, HSPA1A, GAPDH, HMOX1,
SPINK1, CDKN1A, CRK, MAGEA3, PLK2, LCN2, KLF5, MYC, HSPB8, FHL2, APOD, RAB11FIP1, S100A11, OSR2, GSN, DKK1, BIK, BTG1, TUFT1, NFKBIA, TNFAIP2, MED13, BRD2, H2BC5, KLF4,
FN1, TAP1, MITF, MYOF, AMOTL2, CASP10, RBM47, ZKSCAN1, TOX3, STC1, LGALS3BP, MARCKS, OPN3, PHACTR2, SNAI2, TRIM16, FOXD1, TUBB2A, DUSP5, FNDC3B, CITED2, DHRS2, GEM, RRBP1, IRS1,
GCNT3, KIF5B, KDM6A, NBPF10, TESC, CEBPA, PALLD, ZC3H12A, SIK1, FOSB, FTH1, BEX1, PRNP, PSCA, KLK11, NEU1, H2BC12, MAST4, RND3, LAMA2, RC3H2, HDAC9, DDX3X, MVP, GPX2,
NPIPB3, LITAF, NEAT1, COL15A1, KMT5B, ADM, MIR22HG, MX2, DSP, SSX1, CCL20, ELF4, AMIGO2, SLC6A14, EFNA1, KPNA4, DUSP10, BRD4, PBX3, KRT23, ZMAT3, CYP1A1, NOTCH2NLA, INA, SPATS2L,
GNA11, CYP4B1, BCL3, SERPINB5, RGS16, GOLGA8A, SS18, LAMB3, CLTB, SNAPC1, WASL, NPC1, CUX1, ALDH1A1, CST1, SOX4, GAREM1, PUM1, DYNLL1, MAGEA12, AGR2, PRSS23, TNFAIP3, PMAIP1, LRPAP1,
SLC2A6, SERPINB4, SPATA20, DUSP4, RPS6KA3, CTSA, HSD17B2, CCN2, RPS6KB1, IGF2R, CSTB, AOC1, SERPINE1, CA12, GSE1, REV3L, IPO13, TSC22D2, SERPINB3, KRT14, CMAHP, ACTN4, ZBTB38, CTSE, EGR1,
TMEM260, SERPINB7, MINK1, TFF3, KCTD5, DSTN, OLFML2A, EPS8, GPRC5A, DNAJB2, ELL2, FBLN2, HSPB1, SENP6, RELB, NAA15, PELO, CREB1, POU2AF1, DAAM1, IFIH1, ERMP1, MUC5B, SPAG9, CTSH,
RASA4, MYO1B, CLEC2B, SQSTM1, MSMB, CDIPT, GPR87, TCN1, CARMIL1, KLC1, NCOA3, RAP2B, BIRC3, AKR1C3, HSPA6, SERINC1, ABHD4, CXCL5, S100A14, TRIM29, UTP3, TNIP1, MLLT11, FGA, LOC105375355,
IRAG2, USP7, KDM6B, KCNK1, PKD1P1, SCD5, CD55, NCK2, GSR, CYP24A1, PNMA1, SOHLH2, GM2A, CCDC86, INPP4B, PPP2R5E, SETD5, LAMC2, PLD3, FILIP1L, BAG3, BAZ2B, ZDHHC11
